Genes Up-Regulated In Expression In Expanded CAG Repeats Vs Control ESCs After 4D Of Neuronal Differentiation GSE9760
Homo sapiens, Enrichr library HDSigDB Human 2021

Study: GSE9760
Set type: gene signatures collected for Huntington's disease research
Resource: https://www.hdinhd.org/

Genes (851):
KDM5D, CLIP4, ANKRD12, SPDYA, USP34, ELP1, PCDHB5, IRX3, VPS54, HUS1, TVP23A, PCDHB14, RMDN1, KMT2E, IST1, RNF170, CPNE3, GBF1, CEP57L1, MECOM, HES5, TMEM218, NSD3, IRX2, METTL22,
IFIT2, GPC2, TLCD2, FAM181A, TSPAN18, RPS17, GON4L, GID4, SMC2, NASP, LRRC27, SCUBE2, POU3F2, LRRTM3, PDGFRA, PCDH17, MIS18BP1, ST3GAL6, CRABP2, TCAF1, ALDH1L2, ATG4C, ZNF445, ZDHHC20, EIF4EBP3,
ELAVL1, RALGAPA1, PACC1, ALX3, ELOVL2, DGKD, CHD2, EIF4EBP2, CLDN10, SLC22A5, ADAMTS3, FKTN, ELAVL4, EFNB1, IL18, PDAP1, GPM6B, TMLHE, ZNF454, CNOT4, PRKAR2B, VSTM2A, LDB2, ADCY7, BRINP3,
RIPPLY3, MPP3, SFI1, EIF3A, BMPR1B, THTPA, AHRR, CELF4, SRSF7, NAP1L5, NR2E1, PCDHA3, EIF5, IMPACT, PTAR1, ZIC1, YKT6, ILDR2, RAB40A, FANCL, INTS6L, NFXL1, FZD10, PCDHB3, MMD,
NTN4, ROBO1, FUS, KIF5C, PPP3R1, TTBK2, TTC8, WDPCP, PCDHB8, CCDC158, PRPF40A, EDNRB, DNAAF19, ZNF664, EHHADH, GMPS, GREM2, TTPA, ETAA1, CNOT7, PRDM16, ULBP3, DMRT3, EYA4, SNX5,
CTCF, ATP4A, YWHAZ, SRPK2, CLCC1, IL17RD, BRAF, POU3F4, ZFP2, TPH1, NIPBL, ZNF503, MIA3, IBTK, USP8, NCAPD3, PCDHA11, FYTTD1, GSX1, HOOK3, RPTOR, SCARA3, HP1BP3, BAZ2B, CCT4,
ID3, TLK2, LIG3, EID1, PIGN, FOXP2, PLA2G15, GADD45GIP1, DCX, IFT70A, CA13, NEUROD4, DNER, PDCD10, ZNF286B, ZFP3, EBF3, TAOK1, SMOC1, MFSD11, GALNT7, KIAA0586, RAB6B, LPGAT1, KNL1,
EHBP1, GOLGA1, SHE, SLITRK1, PCDHB2, CA3, TAF15, HEATR6, GJC1, DNAAF10, PBX4, RUFY2, EML5, ELDR, GOT1L1, ST8SIA1, LHX5, EMID1, TENM2, RPS20, ZNF878, WASF3, ACAA2, FANCA, INCA1,
LONRF2, MAP3K3, PROKR1, PCDHA4, POU4F1, EMX2, CNTNAP2, CENPE, ZC3H15, TLR2, ZC3H6, PCDHB12, RAB40B, H3C15, CPE, NIM1K, PCDHB11, FGFBP3, LRP6, CLVS1, CD1D, KLHL14, MBP, TNKS, STX8,
RASAL2, COPG2, ULBP2, ALG6, PPIL6, DCUN1D2, ITPR2, HASPIN, NAA15, WNK1, PRKD3, MEIS1, SLTM, EN2, PEX1, SEPTIN8, NPL, LY75, CPD, RWDD3, SHMT1, PHF10, ARX, GABRB2, PELI1,
MGST1, ASXL3, UBR5, MAGI2, CKLF, DCAF12L1, TNFAIP2, SRRM4, SRRM1, HSPA4, NICN1, OTX2, UNC119, SLC32A1, PCDHA8, MSX1, GNAS, PUM1, GLRB, XPR1, NKD1, HS3ST3A1, PBRM1, CREB3L4, FUT9,
PAFAH1B2, ASPM, FBXW11, BACH1, ST8SIA4, DDHD2, KCNQ1OT1, IRF2BPL, MDFIC, VWA5A, VAPB, B4GALT4, SLC10A7, IGFBP4, ADCYAP1R1, CNPY1, PIK3R5, NR2F1, ZNF184, RSPO2, DUSP18, KIF3A, PRKG1, CATSPERZ, PRMT9,
LHX1, ZNF207, GDAP1, NTRK3, LGR5, CACNA1G, ZBTB16, SHPRH, BHLHE22, PCDHB13, WAC, PRKAR1B, CACNA2D3, AP3M2, RBMS3, FAT4, SRSF11, IKBKB, NALCN, TERF2IP, CFAP97, DMRTA1, ZC3H13, ZNF292, PPP1R3B,
KATNAL2, SCAPER, FLRT1, KAT7, PPP2R5E, APOOL, CEP112, SPAG5, PHF21B, TTLL7, FTO, FBXW2, ZNF800, SPRED2, QTRT2, PAPOLA, FANCI, FRG1, NT5C3B, MAB21L2, VCAM1, PRKAR2A, CDH22, GNG7, IRX1,
NECTIN3, CCDC89, MGA, ARHGEF7, HES3, ATP8A1, RAD23B, DDHD1, MAP7D2, NEK1, CREBBP, WNT5B, TUBB2B, BRD3OS, ZFX, ATP2A2, NCOR1, MEGF9, SLC1A4, POU3F3, AKR1B15, CEP41, SLIT2, RAB3C, CD83,
SNW1, MED26, HDGFL3, ANKHD1-EIF4EBP3, WNT5A, FNIP1, USP11, RIC3, PNPT1, WNT7B, RAI2, TRIM2, PPP4R3B, SLC12A5, SRGAP3, DOCK7, WASL, DMC1, ANKFY1, PCDHAC2, NF1, AKR1B10, SUZ12, MAOB, ZNF287,
SLC20A1, LCORL, LMO1, CBX2, DNM2, LRRC23, ZBTB43, TRPS1, EBF1, JAM2, IKZF1, PDS5A, HACD4, GPT2, ZFAND4, RALYL, MIR9-2HG, ZFP62, WNT1, PDE4DIP, ZMAT1, H3C14, SETX, DCC, THNSL2,
GOLIM4, PRKG2, LY6H, VEGFC, SMPDL3A, SGCE, AKAP9, RAB39A, ZNF507, CRK, BBX, SP4, RSPO3, ARL5B, TNFRSF19, PAPOLG, SENP7, IGFBPL1, SESN2, CGAS, EDARADD, ARFGEF2, PCDHA10, KIF5B, SORBS2,
HNRNPA1L2, RPL11, CHST2, NEUROG1, CALR3, MTCL3, LY75-CD302, CENPV, DPP10, ST18, TMEM178B, SEPTIN5, NDNF, ELF2, ATRX, PCDHA2, CMPK2, PAX3, POGZ, STAU2, CASZ1, SLC7A6OS, ARGLU1, BCHE, ABCD2,
PCSK1, MMP16, DCLK1, RAB36, LPL, ADGRG1, TNRC6C, VAV3, QKI, WDR19, HLA-DQB1, PIMREG, GLRX, RFC1, RHOBTB3, PDPR, CKAP4, GAS1, G0S2, CHD4, JAK1, PTPRN2, PURG, RAMP2, SERPINI1,
SLC8A3, WSCD1, FAM149A, MLLT3, WWOX, TMA16, CDH7, NTPCR, COMMD1, SMARCA2, FADS6, H3C13, TCF12, GPSM2, OTX1, PANK3, SCG3, SSBP2, RTN4, SLC25A30, RASSF2, PHF12, TM9SF3, NRARP, RSAD1,
SIM1, PANK1, WDR33, GP1BB, NEUROG2, ZNF629, SPG11, TTF1, DDX46, RBM24, RICTOR, BPTF, ZNF511, FAM151B, MYCBPAP, WDR62, LRRC34, MED1, CNTFR, TUT4, ACSL6, TNRC6A, RBM39, HEATR5B, CLSPN,
TMEM17, KLF3, TTC14, SYT7, TRH, GABBR1, GDPD1, SPTBN1, NKTR, CXADR, DNAJA2, AP1AR, SMC1A, MTG1, HMMR, PCF11, MAPT, IGSF21, HNRNPA1, SMC4, NCAPG, PHYHIPL, HPGD, MEF2A, RDX,
MOXD1, SLC45A3, GLB1L2, GPM6A, MAP7, MYLK, RSPRY1, PCM1, PXYLP1, PTER, RUFY3, PABPC4L, PDP1, DNAJB6, ETV1, TAGLN3, ZNF879, SOX11, ALKBH8, VPS35, SPAG9, LRTM1, ARHGEF9, HOMER2, TXLNB,
ANKRD45, TRIM37, MAP2, PSME4, ZNF354C, SIRT5, TMEM175, TUBGCP2, FIGNL1, ZMYND11, BTG1, SLCO3A1, CDH8, PCDHA1, MEF2C, SRR, TBC1D4, SPRY1, CENPF, HS3ST3B1, MAOA, CEP68, INTU, PTRH2, NHLH2,
CBL, IFT70B, ECPAS, HJURP, LGALSL, TRMT1, METAP2, POLB, CLDN9, LMLN, ZCCHC14, DBX1, NEDD4, ZNF711, FAM13C, WDR17, INPP5F, ANO1, TIMP2, CPNE5, C1D, TOX3, KIF20B, SNRNP70, NEIL3,
SMARCC1, DZIP3, DTL, LETM2, SAMD5, PCDHA6, PAX7, IQGAP2, IGDCC3, TAF1D, FLRT3, ZNF407, SMC6, KCNQ2, PCDHA13, ULBP1, RBP4, ZNF24, DDX19B, MAP9, PUS10, KIF13A, ARL2BP, ZKSCAN1, RAI1,
PLEKHA1, LUZP1, FGF8, SOX9, REXO1, OBI1, ADAMTS20, ADD2, B3GALNT1, TRAM1L1, HDAC9, FABP7, UEVLD, PPIG, ITIH5, NEFM, NUP153, GEMIN5, PLCXD3, EDIL3, ANKRD11, TMEM8B, PAFAH1B1, HMCN1, TGFBR1,
GCA, SRRM2, LARP7, SCN1A, BRD8, UBE2I, TENM4, HLA-DQB2, PEG3, PDLIM4, LIMS1, TEX26, SPOCK3, ARL13B, DHCR24, ANKHD1, UNC5C, FAM204A, DDN, MCPH1, ZFHX4, SGIP1, ACSS2, DUSP26, CA14,
NETO1, DCTD, LRRN3, CAMK1G, RANBP17, SCAI, CLIP1, DMRTA2, PLP1, LONRF3, HNRNPA1L3, NUDT7, PTPRZ1, CBX4, EEPD1, IGSF11, NXF3, TAF2, CUL5, SLITRK6, RGS20, CBX1, CSNK2A2, NLK, PANTR1,
RFX4, APCDD1, VRK2, GGNBP2, DVL2, TSC22D3, XRN1, ROBO3, PCDH8, PPP1R17, IRF8, RESF1, DCAF12L2, EFCAB12, EVI5, RFLNB, PWWP2A, RTN4RL2, PTK2, POLR1A, STOX2, SGTB, ENO2, MAP1B, HMGXB4,
TRIM9, RNF227, CYP26B1, DDX19A, KDM5A, FBLN7, PRPF38A, ANKRA2, FAM181B, PCDHA9, EPHA3, ATL1, SLC4A7, WNT8B, CNNM1, PCDHA7, RAB40AL, RAB1A, MBTPS1, CHKA, CNTRL, DISP1, KDM5C, C2CD3, SEMA5B,
APPBP2, EN1, LNPK, TRA2B, CIB2, ZNF286A, COLGALT1, UTP11, SLIT1, GALNT2, RBM5, RBFOX3, MYH7B, YY1AP1, KCNA5, GCDH, TAL2, DDB2, AFTPH, ATR, DPYSL4, MAMDC2, FBLN2, RUFY1, PCDHA5,
THOC2, SCAF11, KNSTRN, TUBB2A, ABCF1, INTS2, RO60, RNF157, STAT5B, PHKA1, NFATC3, CCND2, SBF2, BRD1, RNF225, SRP72, AXIN2, PCDHAC1, RAPGEF6, CCDC40, TMEM33, MAB21L1, PEX13, NAT9, KANSL1,
PYCR1
